Organism: Mus musculus
Source: Enrichr library HDSigDB Mouse 2021
Set type: gene signatures collected for Huntington's disease research
Resource: https://www.hdinhd.org/

Genes (107):
- Psma5 (proteasome subunit alpha 5)
- Gas5 (growth arrest specific 5)
- Ctsz (cathepsin Z)
- Rps4x (ribosomal protein S4, X-linked)
- Rps19 (ribosomal protein S19)
- Atp6v1g1 (ATPase, H+ transporting, lysosomal V1 subunit G1)
- Chchd2 (coiled-coil-helix-coiled-coil-helix domain containing 2)
- Nme2 (NME/NM23 nucleoside diphosphate kinase 2)
- Snrpg (small nuclear ribonucleoprotein polypeptide G)
- Rpl11 (ribosomal protein L11)
- Rps15a (ribosomal protein S15A)
- Rpl37a (ribosomal protein L37a)
- Rps8 (ribosomal protein S8)
- Rpl21 (ribosomal protein L21)
- Esd (esterase D/formylglutathione hydrolase)
- Hadhb (hydroxyacyl-CoA dehydrogenase trifunctional multienzyme complex subunit beta)
- Rpl30 (ribosomal protein L30)
- Cop1 (COP1, E3 ubiquitin ligase)
- Snrpd2 (small nuclear ribonucleoprotein D2)
- Ndufs3 (NADH:ubiquinone oxidoreductase core subunit S3)
- Got2 (glutamatic-oxaloacetic transaminase 2, mitochondrial)
- Myl6 (myosin, light polypeptide 6, alkali, smooth muscle and non-muscle)
- Ass1 (argininosuccinate synthetase 1)
- Sec61b (SEC61 translocon subunit beta)
- Gabarapl2 (GABA type A receptor associated protein like 2)
- Rack1 (receptor for activated C kinase 1)
- Rpl32 (ribosomal protein L32)
- Pfdn5 (prefoldin 5)
- Rpl7 (ribosomal protein L7)
- Trappc6b (trafficking protein particle complex 6B)
- Rpl18 (ribosomal protein L18)
- Rplp2-ps1 (ribosomal protein lateral stalk subunit P2, pseudogene 1)
- Rps26 (ribosomal protein S26)
- Nsa2 (NSA2 ribosome biogenesis homolog)
- Rpl13a (ribosomal protein L13A)
- Rpl6 (ribosomal protein L6)
- Elob (elongin B)
- Rps3 (ribosomal protein S3)
- Snrpc (U1 small nuclear ribonucleoprotein C)
- Tomm22 (translocase of outer mitochondrial membrane 22)
- Uqcrb (ubiquinol-cytochrome c reductase binding protein)
- Rpl23a (ribosomal protein L23A)
- Ndufb4 (NADH:ubiquinone oxidoreductase subunit B4)
- Rpl3 (ribosomal protein L3)
- Suclg2 (succinate-Coenzyme A ligase, GDP-forming, beta subunit)
- Polr2c (polymerase (RNA) II (DNA directed) polypeptide C)
- Zbtb8os (zinc finger and BTB domain containing 8 opposite strand)
- Hacd2 (3-hydroxyacyl-CoA dehydratase 2)
- Vdac3 (voltage-dependent anion channel 3)
- Rpl35a (ribosomal protein L35A)
- Denr (density-regulated protein)
- Eef1b2 (eukaryotic translation elongation factor 1 beta 2)
- Rpl14 (ribosomal protein L14)
- Psmb3 (proteasome (prosome, macropain) subunit, beta type 3)
- Ndufs5 (NADH:ubiquinone oxidoreductase core subunit S5)
- Npm1 (nucleophosmin 1)
- Rpl34 (ribosomal protein L34)
- Nfyc (nuclear transcription factor-Y gamma)
- Tm2d1 (TM2 domain containing 1)
- Eif3m (eukaryotic translation initiation factor 3, subunit M)
- Ndufb11b (NADH:ubiquinone oxidoreductase subunit B11B)
- Rps14 (ribosomal protein S14)
- Igbp1 (immunoglobulin (CD79A) binding protein 1)
- Rplp0 (ribosomal protein lateral stalk subunit P0)
- Rap1a (Rap1a member of RAS oncogene family)
- Tma7 (translational machinery associated 7)
- Rps17 (ribosomal protein S17)
- Fcf1 (FCF1 rRNA processing protein)
- Eef1a1 (eukaryotic translation elongation factor 1 alpha 1)
- Pcna (proliferating cell nuclear antigen)
- Gpx4 (glutathione peroxidase 4)
- Anp32b (acidic nuclear phosphoprotein 32 family member B)
- Immp1l (IMP1 inner mitochondrial membrane peptidase-like (S. cerevisiae))
- Rps15 (ribosomal protein S15)
- Rps7 (ribosomal protein S7)
- Rps18 (ribosomal protein S18)
- Rps24 (ribosomal protein S24)
- Pdcd10 (programmed cell death 10)
- Atp6v1e1 (ATPase, H+ transporting, lysosomal V1 subunit E1)
- Glrx3 (glutaredoxin 3)
- Rps11 (ribosomal protein S11)
- Rpl19 (ribosomal protein L19)
- Btf3 (basic transcription factor 3)
- Rpl23 (ribosomal protein L23)
- Ube2s (ubiquitin-conjugating enzyme E2S)
- Cox7a2l (cytochrome c oxidase subunit 7A2 like)
- Rpsa (ribosomal protein SA)
- Eif3f (eukaryotic translation initiation factor 3, subunit F)
- Eef1g (eukaryotic translation elongation factor 1 gamma)
- Aimp1 (aminoacyl tRNA synthetase complex-interacting multifunctional protein 1)
- Rps9 (ribosomal protein S9)
- Rpl13 (ribosomal protein L13)
- Gng5 (G protein subunit gamma 5)
- Btbd1 (BTB domain containing 1)
- Rpl18a (ribosomal protein L18A)
- Rpl37rt (ribosomal protein L37, retrotransposed)
- Rpl39 (ribosomal protein L39)
- Rps25 (ribosomal protein S25)
- Iscu (iron-sulfur cluster assembly enzyme)
- Morf4l1 (mortality factor 4 like 1)
- Rps5 (ribosomal protein S5)
- Rpl7a (ribosomal protein L7A)
- Sod1 (superoxide dismutase 1, soluble)
- Rpl4 (ribosomal protein L4)
- Hmgn1 (high mobility group nucleosomal binding domain 1)
- Rpl8 (ribosomal protein L8)
- Uqcr11 (ubiquinol-cytochrome c reductase, complex III subunit XI)

Gene list: Liver RNA M17 Module (Grey60) PMID26900923
Study: PMID:26900923
